Set: Markers Of Midbrain Raphe Nuclei In Mesencephalon PMID22996553
Species: Homo sapiens
Database: Enrichr library HDSigDB Human 2021
Study: PMID:22996553
Set type: gene signatures collected for Huntington's disease research
Resource: https://www.hdinhd.org/

Genes (181):
RPRML, DYNLRB2, LRRIQ1, CPNE5, PLPPR5, PLXNC1, AGBL2, PENK, PMCH, GCHFR, CRLF1, GLDC, HTR5A, TEX26, GATA3, ZCCHC18, RFTN1, CNGA3, SLC47A2, DYDC2, TAC3, GABRA2, NCALD, VIP, CRYBA2,
CACNG6, NNAT, HTR1D, CPNE4, HCRTR2, CFAP53, PMCHL1, RASSF6, EPHA5, ADRA1B, DRC12, CFAP45, KIT, FAM81B, LRRC74B, STOML3, CFAP100, SYTL5, CP, COL22A1, TMEM87B, KCNAB1, TGFBI, PAMR1, TOX,
PCDHA9, TMEM150C, C4B, PCDHA11, SEMA3D, QPCT, CALB1, DIRAS2, MAOB, SMYD3, SLC47A1, FEV, CBLN4, BUB3, PTPRM, RSPH9, CD36, CRYZ, DNAH2, SOX11, PMCHL2, MARCHF4, SST, LYPD6, NPTX2,
CFAP58, KLHL41, FAM81A, GHRH, CIMAP3, ARMC3, GNG2, CAMK1G, SAMD3, CAMK2A, LNX1, COL5A2, TMEM200A, FXYD6P3, FGD5, CITED1, GPR149, DHRS2, TMEM190, CACNA2D1, AMIGO2, CPNE7, HTR1A, TEKT2, CFAP157,
CFAP144, SCN3B, RIMBP2, STK32A, GCH1, CPNE8, FOLR1, RGMB, NECAB2, DNAAF1, FXYD6, KCNG1, LYPD6B, MAL2, GPC3, TDRD9, SLITRK6, DRC1, GCNT3, MCUB, CFAP77, FOXJ1, IL13RA2, RASL10A, C4A,
CFAP47, RGS8, AMBN, CFAP144P1, GABRQ, CAPSL, GABRE, MICOS10-NBL1, RELN, DNAJC12, HOATZ, SLC17A8, RGS22, SPAG17, KLF5, AKAP14, HS6ST3, HS3ST2, KRT19, DACH1, CFAP52, UNC5D, NPY2R, NBL1, AK7,
CFAP251, MRTFB, PARPBP, PDYN, ZBBX, MYO5B, STX1A, SLC6A4, NWD2, EGFEM1P, CNTNAP5, SCG2, ALDH1A2, ENC1, RIT2, C4B_2, BAIAP2, PCDHAC2, PWWP3B, DPP10, PALM2AKAP2, TPH1, PRSS23, ZMYND10, FSTL1,
CDYL2, ZCCHC12, CACNG3, TMEM132E, TPH2, NDNF
